Set: CPC014 HA1E 6H-hy-70044-10.0
Species: Homo sapiens
Database: Enrichr library LINCS L1000 Chem Pert
Set type: genes differentially expressed after treatment with a drug or compound
Resource: https://clue.io/

Up-regulated or higher (91):
- PTGES (prostaglandin E synthase)
- BTF3P11 (basic transcription factor 3 pseudogene 11)
- CEP76 (centrosomal protein 76)
- TGM2 (transglutaminase 2)
- GJB3 (gap junction protein beta 3)
- CDC14A (cell division cycle 14A)
- GABBR2 (gamma-aminobutyric acid type B receptor subunit 2)
- FCAR (Fc alpha receptor)
- SFRP1 (secreted frizzled related protein 1)
- PATJ (PATJ crumbs cell polarity complex component)
- ELP4 (elongator acetyltransferase complex subunit 4)
- ANKRD27 (ankyrin repeat domain 27)
- PRKCQ (protein kinase C theta)
- LAMP2 (lysosome associated membrane protein 2)
- ABCC6 (ATP binding cassette subfamily C member 6)
- KRT31 (keratin 31)
- ADCY9 (adenylate cyclase 9)
- CRCT1 (cysteine rich C-terminal 1)
- DNMT1 (DNA methyltransferase 1)
- CALCRL (calcitonin receptor like receptor)
- PPIA (peptidylprolyl isomerase A)
- CAPN10 (calpain 10)
- RASA1 (RAS p21 protein activator 1)
- ZRSR2 (zinc finger CCCH-type, RNA binding motif and serine/arginine rich 2)
- LRBA (LPS responsive beige-like anchor protein)
- PRDM5 (PR/SET domain 5)
- ADH5 (alcohol dehydrogenase 5 (class III), chi polypeptide)
- ZNF407 (zinc finger protein 407)
- CLASP2 (cytoplasmic linker associated protein 2)
- FFAR2 (free fatty acid receptor 2)
- DNMT3L (DNA methyltransferase 3 like)
- ANXA2P2 (annexin A2 pseudogene 2)
- C2CD5 (C2 calcium dependent domain containing 5)
- NOTCH1 (notch receptor 1)
- CCL25 (C-C motif chemokine ligand 25)
- EFCAB11 (EF-hand calcium binding domain 11)
- RELB (RELB proto-oncogene, NF-kB subunit)
- EI24 (EI24 autophagy associated transmembrane protein)
- SNCA (synuclein alpha)
- ACO2 (aconitase 2)
- ZPBP (zona pellucida binding protein)
- CCKBR (cholecystokinin B receptor)
- ETV2 (ETS variant transcription factor 2)
- FRS2 (fibroblast growth factor receptor substrate 2)
- NFIB (nuclear factor I B)
- PAH (phenylalanine hydroxylase)
- PPFIBP2 (PPFIB scaffold protein 2)
- ECD (ecdysoneless cell cycle regulator)
- GNAQ (G protein subunit alpha q)
- WIPI1 (WD repeat domain, phosphoinositide interacting 1)
- EGFR (epidermal growth factor receptor)
- ASRGL1 (asparaginase and isoaspartyl peptidase 1)
- ACTG1 (actin gamma 1)
- LMX1B (LIM homeobox transcription factor 1 beta)
- H1-10 (H1.10 linker histone)
- DST (dystonin)
- GUCY1B2 (guanylate cyclase 1 soluble subunit beta 2 (pseudogene))
- DNTTIP2 (deoxynucleotidyltransferase terminal interacting protein 2)
- TGM1 (transglutaminase 1)
- PAGR1 (PAXIP1 associated glutamate rich protein 1)
- CREB1 (cAMP responsive element binding protein 1)
- RFC2 (replication factor C subunit 2)
- EPAS1 (endothelial PAS domain protein 1)
- AKR1C2 (aldo-keto reductase family 1 member C2)
- ARHGAP35 (Rho GTPase activating protein 35)
- HEMK1 (HemK methyltransferase 1, mitochondrial release factors N(5)-glutamine)
- FBXL12 (F-box and leucine rich repeat protein 12)
- GUCY1B1 (guanylate cyclase 1 soluble subunit beta 1)
- CLEC4A (C-type lectin domain family 4 member A)
- C5 (complement C5)
- PTGDR (prostaglandin D2 receptor)
- COCH (cochlin)
- C1orf54 (chromosome 1 open reading frame 54)
- MBNL2 (muscleblind like splicing regulator 2)
- QPCT (glutaminyl-peptide cyclotransferase)
- CDK16 (cyclin dependent kinase 16)
- EPOR (erythropoietin receptor)
- FASTKD5 (FASTK mitochondrial RNA regulator 5)
- CYTH1 (cytohesin 1)
- C6orf47 (chromosome 6 open reading frame 47)
- KPNB1 (karyopherin subunit beta 1)
- ATF5 (activating transcription factor 5)
- CBLL1 (Cbl proto-oncogene like 1)
- GAR1 (GAR1 ribonucleoprotein)
- SLC29A1 (solute carrier family 29 member 1 (Augustine blood group))
- MAB21L1 (mab-21 like 1)
- BAX (BCL2 associated X, apoptosis regulator)
- FLJ42627 (uncharacterized LOC645644)
- GPER1 (G protein-coupled estrogen receptor 1)
- OGDH (oxoglutarate dehydrogenase)
- AP3B1 (adaptor related protein complex 3 subunit beta 1)

Down-regulated or lower (84):
- ATP2C1 (ATPase secretory pathway Ca2+ transporting 1)
- CORO1A (coronin 1A)
- ARID5B (AT-rich interaction domain 5B)
- RPP38 (ribonuclease P/MRP subunit p38)
- H4C4 (H4 clustered histone 4)
- GATA3 (GATA binding protein 3)
- ATG9A (autophagy related 9A)
- PSMD9 (proteasome 26S subunit, non-ATPase 9)
- B3GALT1 (beta-1,3-galactosyltransferase 1)
- DDIT4 (DNA damage inducible transcript 4)
- GAPDH (glyceraldehyde-3-phosphate dehydrogenase)
- GGA1 (golgi associated, gamma adaptin ear containing, ARF binding protein 1)
- TSKU (tsukushi, small leucine rich proteoglycan)
- APOOL (apolipoprotein O like)
- DSN1 (DSN1 component of MIS12 kinetochore complex)
- ARL4D (ARF like GTPase 4D)
- CLDN7 (claudin 7)
- FGF5 (fibroblast growth factor 5)
- HCN2 (hyperpolarization activated cyclic nucleotide gated potassium and sodium channel 2)
- ARHGAP25 (Rho GTPase activating protein 25)
- HLA-DMA (major histocompatibility complex, class II, DM alpha)
- EIF4EBP1 (eukaryotic translation initiation factor 4E binding protein 1)
- CCL5 (C-C motif chemokine ligand 5)
- GP2 (glycoprotein 2)
- DPF2 (double PHD fingers 2)
- PHKG2 (phosphorylase kinase catalytic subunit gamma 2)
- HAVCR1 (hepatitis A virus cellular receptor 1)
- WDR83OS (WD repeat domain 83 opposite strand)
- BUB1 (BUB1 mitotic checkpoint serine/threonine kinase)
- LINC01565 (long independently transcribed non-coding RNA 1565)
- BHLHE40 (basic helix-loop-helix family member e40)
- DLK2 (delta like non-canonical Notch ligand 2)
- CPSF7 (cleavage and polyadenylation specific factor 7)
- GINS4 (GINS complex subunit 4)
- TOP2A (DNA topoisomerase II alpha)
- AOX1 (aldehyde oxidase 1)
- ACSBG1 (acyl-CoA synthetase bubblegum family member 1)
- GYS1 (glycogen synthase 1)
- EIF4E2 (eukaryotic translation initiation factor 4E family member 2)
- STK25 (serine/threonine kinase 25)
- FAM50A (family with sequence similarity 50 member A)
- ENC1 (ectodermal-neural cortex 1)
- NOSIP (nitric oxide synthase interacting protein)
- HEBP1 (heme binding protein 1)
- AIMP2 (aminoacyl tRNA synthetase complex interacting multifunctional protein 2)
- EHMT1 (euchromatic histone lysine methyltransferase 1)
- ATP2B3 (ATPase plasma membrane Ca2+ transporting 3)
- CYP1A1 (cytochrome P450 family 1 subfamily A member 1)
- ITGA2B (integrin subunit alpha 2b)
- FAM149B1 (family with sequence similarity 149 member B1)
- ANXA11 (annexin A11)
- XBP1 (X-box binding protein 1)
- CDK5RAP3 (CDK5 regulatory subunit associated protein 3)
- BBIP1 (BBSome interacting protein 1)
- CACNA1I (calcium voltage-gated channel subunit alpha1 I)
- SH3BP5 (SH3 domain binding protein 5)
- ADAMTS7 (ADAM metallopeptidase with thrombospondin type 1 motif 7)
- CHD7 (chromodomain helicase DNA binding protein 7)
- MRPL19 (mitochondrial ribosomal protein L19)
- TDRD3 (tudor domain containing 3)
- AK2 (adenylate kinase 2)
- BMP15 (bone morphogenetic protein 15)
- GABRR2 (gamma-aminobutyric acid type A receptor subunit rho2)
- LMO4 (LIM domain only 4)
- ANO10 (anoctamin 10)
- DKK3 (dickkopf Wnt signaling pathway inhibitor 3)
- ATP5MJ (ATP synthase membrane subunit j)
- DRAM1 (DNA damage regulated autophagy modulator 1)
- CARMIL1 (capping protein regulator and myosin 1 linker 1)
- ABCA5 (ATP binding cassette subfamily A member 5)
- ARPC2 (actin related protein 2/3 complex subunit 2)
- SUB1 (SUB1 regulator of transcription)
- ADM (adrenomedullin)
- PPWD1 (peptidylprolyl isomerase domain and WD repeat containing 1)
- BRD3 (bromodomain containing 3)
- EPO (erythropoietin)
- CHRNA5 (cholinergic receptor nicotinic alpha 5 subunit)
- CCL19 (C-C motif chemokine ligand 19)
- ABCA6 (ATP binding cassette subfamily A member 6)
- DTNA (dystrobrevin alpha)
- NIPSNAP2 (nipsnap homolog 2)
- GZMB (granzyme B)
- NOP14-AS1 (NOP14 antisense RNA 1)
- ATP6V1D (ATPase H+ transporting V1 subunit D)
